# carbenoxolone-3014

Organism: Homo sapiens
Source: Harmonizome dataset CMAP Signatures of Differentially Expressed Genes for Small Molecules
Set type: small molecule perturbation
Association: gene-small molecule associations by differential expression of gene following small molecule perturbation
Measurement: gene expression by microarray

Increased expression (99):
- ACTN2 (actinin alpha 2)
- ADAM28 (ADAM metallopeptidase domain 28)
- ALDH4A1 (aldehyde dehydrogenase 4 family member A1)
- AP4E1 (adaptor related protein complex 4 subunit epsilon 1)
- AP4S1 (adaptor related protein complex 4 subunit sigma 1)
- APOE (apolipoprotein E)
- ARSD (arylsulfatase D)
- B9D1 (B9 domain containing 1)
- BCL2 (BCL2 apoptosis regulator)
- BCL2L1 (BCL2 like 1)
- BGLAP (bone gamma-carboxyglutamate protein)
- BMP8B (bone morphogenetic protein 8b)
- BPI (bactericidal permeability increasing protein)
- BTG3 (BTG anti-proliferation factor 3)
- CAMKK2 (calcium/calmodulin dependent protein kinase kinase 2)
- CDC42EP4 (CDC42 effector protein 4)
- CDH10 (cadherin 10)
- CFP (complement factor properdin)
- CHMP6 (charged multivesicular body protein 6)
- CLIP4 (CAP-Gly domain containing linker protein family member 4)
- CSH2 (chorionic somatomammotropin hormone 2)
- CTRL (chymotrypsin like)
- DESI2 (desumoylating isopeptidase 2)
- DGCR8 (DGCR8 microprocessor complex subunit)
- DSTYK (dual serine/threonine and tyrosine protein kinase)
- EFNB3 (ephrin B3)
- EGOT (eosinophil granule ontogeny transcript)
- EIF1 (eukaryotic translation initiation factor 1)
- ELK3 (ETS transcription factor ELK3)
- EPAS1 (endothelial PAS domain protein 1)
- ESR2 (estrogen receptor 2)
- EXTL3 (exostosin like glycosyltransferase 3)
- FCAR (Fc alpha receptor)
- FDPS (farnesyl diphosphate synthase)
- FGF20 (fibroblast growth factor 20)
- GMPR (guanosine monophosphate reductase)
- GPC4 (glypican 4)
- GPR132 (G protein-coupled receptor 132)
- GVINP1 (GTPase, very large interferon inducible pseudogene 1)
- HIPK3 (homeodomain interacting protein kinase 3)
- INO80B (INO80 complex subunit B)
- INPP4A (inositol polyphosphate-4-phosphatase type I A)
- JAG1 (jagged canonical Notch ligand 1)
- JAM2 (junctional adhesion molecule 2)
- KHK (ketohexokinase)
- LAMP1 (lysosome associated membrane protein 1)
- LARS2 (leucyl-tRNA synthetase 2, mitochondrial)
- LCOR (ligand dependent nuclear receptor corepressor)
- LIMD2 (LIM domain containing 2)
- LLPH (LLP homolog, long-term synaptic facilitation factor)
- LMOD1 (leiomodin 1)
- LRP2 (LDL receptor related protein 2)
- MBD2 (methyl-CpG binding domain protein 2)
- MDM4 (MDM4 regulator of p53)
- MFSD6 (major facilitator superfamily domain containing 6)
- MVP (major vault protein)
- NBR2 (neighbor of BRCA1 lncRNA 2)
- NF2 (NF2, moesin-ezrin-radixin like (MERLIN) tumor suppressor)
- NFKBIL1 (NFKB inhibitor like 1)
- NMT1 (N-myristoyltransferase 1)
- NOL10 (nucleolar protein 10)
- ONECUT2 (one cut homeobox 2)
- OPRL1 (opioid related nociceptin receptor 1)
- PACRG (parkin coregulated)
- PBX2 (PBX homeobox 2)
- PCDH9 (protocadherin 9)
- PIK3IP1 (phosphoinositide-3-kinase interacting protein 1)
- PLEK2 (pleckstrin 2)
- PML (PML nuclear body scaffold)
- PRKCI (protein kinase C iota)
- PTGDS (prostaglandin D2 synthase)
- PYCR3 (pyrroline-5-carboxylate reductase 3)
- QKI (QKI, KH domain containing RNA binding)
- RAB11B (RAB11B, member RAS oncogene family)
- RB1 (RB transcriptional corepressor 1)
- RDX (radixin)
- RNGTT (RNA guanylyltransferase and 5'-phosphatase)
- SEMA4G (semaphorin 4G)
- SGMS1 (sphingomyelin synthase 1)
- SLAMF7 (SLAM family member 7)
- SLC1A7 (solute carrier family 1 member 7)
- SLC35F5 (solute carrier family 35 member F5)
- SLC5A2 (solute carrier family 5 member 2)
- SLC5A3 (solute carrier family 5 member 3)
- SLC6A6 (solute carrier family 6 member 6)
- SMAD5 (SMAD family member 5)
- SPRR2B (small proline rich protein 2B)
- SPTLC2 (serine palmitoyltransferase long chain base subunit 2)
- TMPRSS4 (transmembrane serine protease 4)
- TNNT3 (troponin T3, fast skeletal type)
- TUBA4B (tubulin alpha 4b)
- WDR4 (WDR4 tRNA N7-guanosine methyltransferase non-catalytic subunit)
- WIPI2 (WD repeat domain, phosphoinositide interacting 2)
- YKT6 (YKT6 vesicular SNARE protein)
- ZBTB20 (zinc finger and BTB domain containing 20)
- ZFP36L2 (ZFP36 like 2 zinc finger CCCH-type)
- ZNF492 (zinc finger protein 492)
- ZNF75D (zinc finger protein 75D)
- ZZEF1 (zinc finger ZZ-type and EF-hand domain containing 1)

Decreased expression (96):
ABCC6, ABL2, ADGRD2, ALDOAP2, ALOX12, ALOX15B, ANO2, ANXA2P3, BIRC3, BTF3P11, BTF3P12, C22orf46P, CCDC198, CCDC33, CCT6B, CDK20, CEP15, CFAP45, CHI3L2, CHML, CLCF1, CLEC10A, CNN1, CTSV, CYP2U1,
DNAJC28, ELSPBP1, ERC2-IT1, FBXL2, FBXL7, GABRP, GNG4, GPC3, GPR35, HDAC7, HEYL, HOXA2, HOXB9, HOXC8, HSPB6, IFT22, IFT54, IFT70A, IGH, IL12B, IL37, IQSEC2, JHY, KANSL1L, KLK11,
LOC57399, LOXL3, MAP6D1, MGP, MRAS, MYH4, NNAT, NPIPB15, NPM3, OPRPN, OSBP2, PAK1, PCDH12, PDE12, PIGL, PMP22, POLH, PRDM12, PRICKLE3, PROX1, PRR7, PYGB, QSER1, REC8, RIBC2,
RIMBP2, RNF126P1, RPL13P5, SCN5A, SCRT1, SLC16A6, SLC17A2, SLC5A5, TAF15, TAGLN3, TIAM2, TMC5, TMEM209, TRMT9B, TUT1, VWA1, ZNF280A, ZNF385D, ZNF415, ZNF484, ZNF552
